Organism: Homo sapiens
Source: Harmonizome dataset LINCS L1000 CMAP Signatures of Differentially Expressed Genes for Small Molecules
Set type: small molecule perturbation
Association: gene-small molecule associations by differential expression of gene following small molecule perturbation
Measurement: gene expression by L1000 assay

Increased expression (32):
- 1060P11.3
- BHLHE40 (basic helix-loop-helix family member e40)
- CA2 (carbonic anhydrase 2)
- CHMP6 (charged multivesicular body protein 6)
- CXCR4 (C-X-C motif chemokine receptor 4)
- CYP1B1 (cytochrome P450 family 1 subfamily B member 1)
- DPT (dermatopontin)
- EDNRB (endothelin receptor type B)
- FHL1 (four and a half LIM domains 1)
- FOLR1 (folate receptor alpha)
- GPC4 (glypican 4)
- GPX3 (glutathione peroxidase 3)
- GSTA1 (glutathione S-transferase alpha 1)
- H1-2 (H1.2 linker histone, cluster member)
- IER3 (immediate early response 3)
- KCTD12 (potassium channel tetramerization domain containing 12)
- LAMP3 (lysosome associated membrane protein 3)
- LEPR (leptin receptor)
- LIMCH1 (LIM and calponin homology domains 1)
- NQO1 (NAD(P)H quinone dehydrogenase 1)
- PLCB3 (phospholipase C beta 3)
- PMP22 (peripheral myelin protein 22)
- RFC5 (replication factor C subunit 5)
- SOCS2 (suppressor of cytokine signaling 2)
- SOX4 (SRY-box transcription factor 4)
- SOX9 (SRY-box transcription factor 9)
- SPINT1 (serine peptidase inhibitor, Kunitz type 1)
- TNNT1 (troponin T1, slow skeletal type)
- TPSAB1 (tryptase alpha/beta 1)
- TPSB2 (tryptase beta 2)
- TUBA1A (tubulin alpha 1a)
- XIST (X inactive specific transcript)

Decreased expression (48):
- BEX1 (brain expressed X-linked 1)
- RPS4Y1 (ribosomal protein S4 Y-linked 1)
- SMAD3 (SMAD family member 3)
- KRCC1 (lysine rich coiled-coil 1)
- HOXA10 (homeobox A10)
- FAS (Fas cell surface death receptor)
- CHIC2 (cysteine rich hydrophobic domain 2)
- MGAT2 (alpha-1,6-mannosyl-glycoprotein 2-beta-N-acetylglucosaminyltransferase)
- NT5E (5'-nucleotidase ecto)
- PLA2G2A (phospholipase A2 group IIA)
- NUP62 (nucleoporin 62)
- DDX3Y (DEAD-box helicase 3 Y-linked)
- LAMB1 (laminin subunit beta 1)
- SNAP25 (synaptosome associated protein 25)
- CLCA1 (chloride channel accessory 1)
- LPIN1 (lipin 1)
- TXNDC9 (thioredoxin domain containing 9)
- TSPYL5 (TSPY like 5)
- NPY (neuropeptide Y)
- DHRS2 (dehydrogenase/reductase 2)
- S100P (S100 calcium binding protein P)
- FLRT2 (fibronectin leucine rich transmembrane protein 2)
- ADRB2 (adrenoceptor beta 2)
- MAP7 (microtubule associated protein 7)
- JADE2 (jade family PHD finger 2)
- SPP1 (secreted phosphoprotein 1)
- RNMT (RNA guanine-7 methyltransferase)
- CAPRIN2 (caprin family member 2)
- GZMA (granzyme A)
- CDKN1B (cyclin dependent kinase inhibitor 1B)
- DKK1 (dickkopf Wnt signaling pathway inhibitor 1)
- CEMIP (cell migration inducing hyaluronidase 1)
- GSTA4 (glutathione S-transferase alpha 4)
- CDH11 (cadherin 11)
- NR2F2 (nuclear receptor subfamily 2 group F member 2)
- ABCC5 (ATP binding cassette subfamily C member 5)
- TLR4 (toll like receptor 4)
- KDM5D (lysine demethylase 5D)
- KRAS (KRas proto-oncogene, GTPase)
- PKIA (cAMP-dependent protein kinase inhibitor alpha)
- NDC80 (NDC80 kinetochore complex component)
- RHOBTB3 (Rho related BTB domain containing 3)
- PCSK1 (proprotein convertase subtilisin/kexin type 1)
- MET (MET proto-oncogene, receptor tyrosine kinase)
- AGR2 (anterior gradient 2, protein disulphide isomerase family member)
- STEAP1 (STEAP family member 1)
- HMGA2 (high mobility group AT-hook 2)
- RGS4 (regulator of G protein signaling 4)

Gene set: BRD-K16189898_CHIR-99021_MDAMB231_3_h_10_um
